Organism: Homo sapiens
Source: Harmonizome dataset LINCS L1000 CMAP CRISPR Knockout Consensus Signatures
Set type: gene perturbation
Association: gene-gene associations by differential expression of gene A following perturbation of gene B
Measurement: gene expression by L1000 assay

Increased expression (250):
LYZ, CHI3L1, OLFM4, SUB1, NUSAP1, FABP7, SERPINA1, S100A8, ALOX5, S100A9, MARCKS, ATP11B, LMNB1, FCGBP, ANPEP, SELENOP, TMT1A, ARNT2, MS4A3, CLC, ELANE, GRB7, TFDP1, PEG3, KRT23,
DPYD, NMU, LTF, APOB, CDKN2C, FGFR3, CAMP, GABRP, DEFA4, PRKACB, IDH2, DLK1, SLC6A8, PITX1, CLEC7A, JCHAIN, S100A7, CAMK2N1, CCNA2, SLC2A4RG, RRM2, PRTN3, RPIA, SLC37A4, FKBP4,
ANP32E, PADI2, CSF2RB, TYMS, LGALS13, HMBS, CPE, KIF20A, RTN1, CCNB1, MCM6, GNAQ, SLC3A1, ISOC1, IL17RB, RAD23B, NHERF1, FOXM1, PAFAH1B1, POLE2, RNASE2, MAD2L1, DPYSL3, S100A12, TRPS1,
PITX3, MYBL1, KCTD12, EEF1A2, LGALS2, OIP5, NEK2, DHFR, LYN, CDC20, PDLIM3, COL1A2, MTMR11, RTN2, DLGAP5, PRKCB, NTRK2, GPM6A, ALDH5A1, ADORA2B, H2AX, DCK, PRKAR2B, CEACAM5, TMEM158,
TPX2, RTN3, SERPINE2, ABCC3, ADAMDEC1, XIC, TIMM9, AFP, EGLN3, ALB, SRGN, CEACAM8, PHLPP2, IKBKE, ITIH2, TRIB3, PRC1, LY75, ITM2A, CALML4, CCNE2, NIPSNAP2, PLS1, CANX, SNCAIP,
STEAP3, CDC25B, CCNB2, FGFR2, CDC42, GINS2, SIRT3, SDC1, HGSNAT, DENND1B, BIRC5, MCM4, FAR2, WFDC1, NCAPG2, BPI, DLEU1, NTS, AHSG, PCLAF, FGL2, SRM, IMPA2, PI3, MEX3D,
FASN, CYBB, TXNDC9, A2M, NQO2, OPA1, CA9, CSRP3, HNRNPA3, PROM1, CDCA3, TEAD4, DCUN1D4, PRKDC, CDKN3, NELL2, CYTL1, MNDA, ANO10, GOLM1, HLA-DOB, TP53, TRIP13, MCM2, CD209,
PDZK1IP1, ADAT1, TCEA1, KRT81, SERPINB3, LCN2, GATM, CEACAM6, PCNT, CXCL9, KRT20, FABP1, ACTL6A, ZNF395, ASPM, IPO5, HMMR, ANP32B, DUOX2, EREG, AIF1, SERPINB9, NANOG, IGFBP5, NCAPD2,
ACTN1, IL27RA, SSX2IP, DHRS9, H2AZ2, PNMA1, CASP10, CLEC5A, LIG1, NCAPD3, BHLHE41, SLC6A14, PSIP1, HLA-DQB2, EVI2A, RFC3, F13A1, NUCKS1, LBR, HYOU1, KRT1, HMGN2, TK1, MBOAT2, GTPBP8,
STUB1, POLE3, SERPINB5, TAL1, MSH2, PLK1, MPO, SLC25A37, BCL11A, RACGAP1, GABRE, CALML5, AKR1B10, CLEC10A, LMNB2, PPP1R14D, MANSC1, CPVL, PTN, GCNT3, SRP72, TBL1XR1, RUFY3, ARHGEF9, GFAP

Decreased expression (249):
HSPA1A, IFI27, ISG15, TCIM, ADIRF, MX1, TFPI2, AKAP12, HSPB8, GNG11, P4HA2, IFIT3, GULP1, CCN2, IFIT1, ATF3, HERC6, ADH1B, TIPARP, IGFBP6, INHBA, HMOX1, PLAAT3, IFI6, IFI44L,
MLLT11, PPP1R15A, HSPA2, SERPINB2, STK10, HSPB1, CYP4B1, HERC5, BMP2, FKBP11, CDKN1A, NPC2, ADAMTS1, GADD45A, SYT1, ID3, E2F2, ABCA8, TNFRSF21, BST2, GLRX, GSTP1, OASL, IRF7, ALDH1A3,
DNAJB1, CLU, NPC1, GPR137B, GPX3, LBH, PMAIP1, ADRB2, SMAD7, CSRP2, SLC19A2, GATA6, JMJD1C, CST1, RAB11FIP2, KLHL24, DUSP1, ISG20, ST3GAL5, CPM, KLF9, SORBS2, PLAT, DNAJA1, JUNB,
CLEC3B, CTH, KLK11, EGR1, MBL2, DDA1, PRKCZ, TMEM100, SIK1, ATP6V0B, HTR2B, RABAC1, POLDIP2, SFTPD, FOLR1, TENT5A, IL6, IRS2, MIR22HG, OAS2, IFIT5, CST4, GAB2, UBE2L6, FLRT3,
SPOCK1, PTER, QDPR, IL6ST, KIAA0040, NR4A2, SNAP25, SNAI2, TNIP1, PIN1, BAZ2B, CHIC2, IFIH1, NEU1, GADD45B, NKX2-1, USP6NL, TBX2, ARHGAP29, TRIM22, PARP12, CES1, MOAP1, INPP4B, FASTKD5,
MAD1L1, BTG2, GEM, AGR2, TGIF1, GOLIM4, MYO1B, LAMA2, NAT1, PPIC, FOSB, ALDH1A1, FXYD3, RIT1, SAT1, DLX2, RFTN1, COMP, NFKBIA, RIGI, GPNMB, DUSP10, SH3BP4, COL4A1, TAC1,
CDS2, MAP1LC3B, FABP5, PGC, ZBED2, DYNLL1, EFNA1, ARHGEF3, DDRGK1, INPP1, MGMT, LRRC32, AOX1, FOXO1, CRIP1, AEBP1, HTATIP2, KLF6, GPX1, IFIT2, LAMB1, SPR, PDK4, RABGAP1L, SLIT2,
KANK1, APOLD1, VGLL4, SYBU, DRAP1, IRF9, EGFL6, IL1A, PDLIM4, CHCHD7, KRT14, DNAJB2, MRPS30, MT1M, WFDC2, PCBD1, ELF1, BIK, TBX3, SP110, IFI35, FN1, PLS3, DACH1, MBOAT7,
STC1, FGF13, ABCG1, KCNAB2, SLC39A8, WIF1, UTP14A, ZNF586, MVP, S100A2, ATXN3, CALCA, COBLL1, AK1, LRP4, TAP1, SERINC5, ADGRG2, CXCL2, REPS2, CHRDL1, MFAP3L, LGALS3BP, CST2, KDM5A,
GSK3B, SCGB2A1, CRYAB, DHRS2, DDIT3, NPY, ELK3, STAT6, PSMB8, ADGRF5, MSMB, KRT13, ZBTB38, BAD, PDZD2, PCDH9, PANX1, AASS, KCNK1, EIF2AK3, CBLB, HSD17B4, SOX17, MYLIP

Gene list: NDUFB2
NADH dehydrogenase (ubiquinone) 1 beta subcomplex, 2, 8kDa. The protein encoded by this gene is a subunit of the multisubunit NADH:ubiquinone oxidoreductase (complex I). Mammalian complex I is composed of 45 different subunits. This protein has NADH dehydrogenase activity and oxidoreductase activity. It plays a important role in transfering electrons from NADH to the respiratory chain. The immediate electron acceptor for the enzyme is believed to be ubiquinone. Hydropathy analysis revealed that this subunit and 4 other subunits have an overall hydrophilic pattern, even though they are found within the hydrophobic protein (HP) fraction of complex I. [provided by RefSeq, Jul 2008] (NCBI Entrez Gene Database, 4708)
Link: https://ncbi.nlm.nih.gov/gene/4708
